14d RGZ
Rattus norvegicus, Enrichr library TG GATES 2020

Set type: genes differentially expressed in rat or human cells and tissues after a compound
Resource: https://toxico.nibiohn.go.jp/english/

Genes (98):
Ifi44l, Eci1, Lrp5, LOC501038, Miox, LOC684841, Slc2a5, Mmp14, Aldh1a7, Extl1, Pex11a, Pyroxd2, Acaca, Acsl5, Fgfr3, Decr2, Ppm1k, Aig1, Mocos, Slc16a10, Rtn4, Fbxo46, Slc22a8, Cd74, Il33,
Knstrn, Sds, Arhgap26, Aldh1a1, Cdh17, Trim24, Tmem176a, RT1-Ba, Pdp2, Hamp, Slc6a9, GM4961, Decr1, Gstm3, Chmp4c, Asap2, Eif4ebp3, Crybg2, Hdc, RT1-Db1, Adora1, Igfbp2, Wipi1, RT1-Da, Crat,
Ddah1, Ltbp1, Plin2, Hmgcr, Cyp2j4, Inhbe, Adig, Pter, Rhob, Zfp212, Fer1l5, Acat1, Apoa4, Prlr, Inhba, Cxcl12, Ehhadh, Slc1a6, Crot, Csad, Spmip11, Ech1, Fnip2, Rxrg, Jam3,
Dtx4, Vnn1, Slc25a10, Abtb3, Aen, Pklr, Ccdc77, Tkfc, Chchd6, Ltbp4, Otub2, Cyp4a1, Akr1c1, Atf5, Gsta3, Clec2d2l2, Smco4, Pcp4l1, Acot2, Cyp4a3, Nr1i3, Rhof, Spink1
